# Carcinoma in situ of small intestine C0686083 mouse GSE422 sample 119

Organism: Mus musculus
Source: Enrichr library Disease Perturbations from GEO
Set type: genes differentially expressed in disease samples or models against controls
Resource: http://www.ncbi.nlm.nih.gov/geo/

Up-regulated or higher (408):
1110004F10Rik, 1810009A15Rik, Abcf1, Acadl, Acly, Actg1, Actn1, Actr2, Actr3, Agr2, Ahcyl1, Ahnak, Akr1a1, Akr1b8, Aldoa, Ang3, Angptl2, Anp32b, Anxa1, Anxa11, Anxa2, Anxa3, Anxa5, Anxa8, App,
Arf1, Arl4c, Arln, Armc10, Atp1b3, Atp5mk, Atp5pf, Atp6v0c, Atp6v1d, Atp6v1g1, Azin1, Bag3, Banf1, Basp1, Bok, Bpgm, Brk1, Casp6, Cavin3, Cbfb, Cbx6, Cct7, Cd14, Cd24a, Cd47,
Cd81, Cd9, Cdca7, Cdk2ap1, Ceacam1, Cebpd, Cetn3, Cfi, Chd4, Clic4, Clmb, Clptm1, Clptm1l, Clu, Cnn3, Cnpy2, Cog6, Col4a1, Col9a3, Copb2, Cops9, Cpne1, Cript, Csde1, Csnk1a1,
Cstb, Ctnnb1, Ctps1, Ctse, Ctsh, Ctsl, Cyba, D030029J20Rik, Dcn, Dctn3, Ddb1, Ddit4, Degs2, Dio2, Dnaaf10, Dnajc10, Dnajc2, Dnajc8, Dsg2, Dsp, Dynll1, Eef1a1, Eif1, Eif2b1, Eif3c,
Eif3g, Eif3j1, Elob, Elovl5, Emp1, Emp3, Eng, Eps8, Errfi1, Etf1, Ets2, Ewsr1, Ezr, Fam120a, Fkbp1a, Fn1, Fos, Foxa1, Foxq1, Fth1, Fxyd3, Gapdh, Gar1, Gart, Ggh,
Gja1, Glmp, Glo1, Glrx3, Gm11353, Gm11847, Gm15772, GM19558, GM20341, Gm6570, Gm7367, Gnai2, Gnas, Gng5, Golm1, Gorasp2, Gpd2, Gpi1, Gpn1, Gps1, Grb7, Gsk3a, Gstm5, Gtpbp4, H2az1,
H3f3b, Hat1, Hdgf, Hdlbp, Hif1a, Hmgb3, Hmgn1, Hprt1, Hsd17b4, Hsp90ab1, Hspa4, Hspa8, Hspa9, Hspd1, Htra1, Id2, Ifitm3, Il1rl1, Ilrun, Irak1, Itgav, Itgb1, Itgb4, Itm2c, Itpr2,
Jpt1, Jtb, Kcnk1, Kdelr1, Krt7, Krt8, Lamb3, Lamc2, Lamp1, Lamp2, Laptm4b, Ldha, Ldlr, Lgals3, Litaf, Lmna, Lmo7, Lpp, Lrrc59, Ly6a, Ly6e, Macf1, Mad2l1, Map7d1, Mcm3,
Mcpt1, Mcpt2, Mdh2, Mia2, Micos10, Midn, Mllt3, Mmp14, Mmp7, Mrpl18, Mrpl52, Msx1, Mt2, Mthfd2, Myadm, Myh9, Myl12b, Ndufa7, Nek7, Nhp2, Nisch, Nop16, Nop56, Npc1, Npc2,
Npm1, Nucb1, Odc1, Pabpc1, Park7, Pcna, Pcyox1, Pdap1, Pdxk, Perp, Pgam1, Pgk1, Pgm1, Pgm2, Phlda1, Pkm, Pkp4, Pla2g10, Pla2g12a, Pla2g2a, Plac9, Plat, Plk3, Plp2, Pno1,
Rbp4, Polr2f, Polr2g, Polr2l, Ppia, Ppp1r14b, Prc1, Prdx1, Prdx4, Prelid3b, Prom1, Psapl1, Psma3, Psma6, Psmb1, Psmc2, Psmc6, Psmd1, Psmd12, Psmd14, Psmd9, Ptgr1, Pthlh, Ptpn1, Ptpn9,
Ptpro, Rab11a, Rab18, Rab3d, Rac1, Rack1, Ran, Ranbp1, Rbbp4, Rbbp7, Rell1, Rflnb, Rin2, Rnf11, Rnf181, Rnf4, Romo1, Rpl10, Rpl13, Rpl13a, Rpl19, Rpl28, Rpl34, Rpl37a, Rpl6,
Rpl7, Rpl7a, Rplp0, Rps10, Rps11, Rps15a, Rps16-ps2, Rps18-ps6, Rps2, Rps27rt, Rps3, Rps6, Rpsa-ps10, Rtn4, S100a10, S100a11, S100a6, Saa3, Sar1a, Scarb2, Scd2, Sdhaf1, Sec11a, Selenof, Selenoh,
Serp1, Serpine2, Set, Sf3b5, Sft2d1, Shisa5, Skp1, Slc12a2, Slc1a4, Slc25a4, Slc38a4, Slc39a8, Slco5a1, Slmap, Smarcc1, Smdt1, Snrpd2, Snrpe, Snx3, Socs3, Sod1, Spats2, Sprr2a1, Sprr2b, Sprr2g,
Sri, Srsf2, Srsf9, Strap, Sumo1, Sumo3, Surf2, Sypl1, Tab2, Taf10, Taf1d, Tagln2, Tceal9, Tcf12, Tff2, Thrap3, Timm13, Timm17a, Timm23, Tmed10, Tmem119, Tmem123, Tmem131, Tmem165, Tmem176b,
Tmem223, Tmod3, Tmprss2, Tnk2, Tnpo2, Top1, Tpi1, Tpm4, Trim27, Tsc22d1, Tspo, Tuba1a, Tuba1b, Tuba1c, Tubb5, Tubb6, Txndc5, Txnl4a, U2af2, Ubap2, Ubb, Ubc, Ufc1, Vcp, Vmp1,
Wbp1l, Wdr77, Wfdc18, Yap1, Ywhag, Ywhaq, Ywhaz, Zfp36l1

Down-regulated or lower (192):
6430706D22Rik, Aadac, Abcg2, Acaa1a, Acaa2, Acadm, Ace2, Acta2, Adamdec1, Ahcy, Aifm1, Akr1c13, Aldh1a1, Aldh9a1, Aldob, Ap1ar, Apoa1, Arrb1, Atp5f1a, Atp5f1c, Atp5if1, Atxn2, B2m, B4galnt2, Calml4,
Casp7, Ccl25, Ccnl2, Cdx1, Chgb, Clca1, Clk1, Cmbl, Comtd1, Cox6a1, Cox6c, Cox7a2, Cox7c, Cps1, Crebbp, Ctss, Cyb5a, Cyc1, Cyp4b1, Cyp4v3, Ddx17, Defa17, Defa2, Defa20, Defa23,
Defa24, Defa26, Defa30, Defa35, Dgat1, Dhrs7b, Dmbt1, Dnajb11, Dnm1, E2f8, Ell, Enpep, Epn1, Erdr1x, Etfa, Etfbkmt, Fabp1, Fabp2, Fahd1, Fbp1, Fcgbp, Fmc1, Gm14326, GM19491, Gm4354,
Gna11, Gstm3, Gucd1, H2-Q1, H2az2, Hadh, Hint2, Hsd17b11, Hspa1a, Hspa1b, Hsph1, Igf2bp2, Igha, Igkc, Igkv6-23, Iglc2, Il10rb, Inpp5a, Irf8, Itm2b, Ivns1abp, Klf4, Krt20, Lclat1, Lct,
Lgals2, Lgals4, LOC674800, Man1b1, Mark2, Mef2d, Mep1a, Mgst1, Mpc2, Muc13, Muc17, Mylk, Ndufa5, Ndufab1, Ndufb5, Ndufb9, Nudt19, Oat, Ocm, Osbpl5, Otc, P2rx4, Pdcd4, Pepd, Pigr,
Pithd1, Plgrkt, Polr1b, Polr2c, Ppp1cc, Pptc7, Prpsap1, Psmb10, Psmb9, Pttg1ip, Qdpr, Rars2, Rdh7, Reg3a, Reg3b, Reg3g, Rfng, Rpl10a, Rpl18, Rpl22l1, Rpl37, Rpl41, Rpl5, Rps19, Rps24,
Rps28, Rsrp1, Scin, Sdhb, Sdhd, Sec61a1, Septin5, Serinc3, Sesn1, Sgk1, Shroom3, Slc25a15, Slc27a2, Slc31a1, Slc51a, Slc5a1, Slc7a9, Smad1, Smarcd2, Socs2, Sowaha, Spef1, Srsf11, Srsf5, Srst,
Ssx2ip, St3gal4, Stk11, Stx4a, Sucla2, Tff3, Tpt1, Tra2b, Tspan8, Ubl3, Ugt1a10, Ugt2b34, Uqcrc2, Vil1, Vnn1, Xpo1, Zg16

Study: GSE422
